Myeloid Response Experimental Fibrosis GSE82157 1
Mus musculus, Enrichr library RNAseq Automatic GEO Signatures Mouse

Study: GSE82157
Set type: genes differentially expressed between conditions of a GEO RNA-seq study

Up-regulated or higher (250):
AB124611, Abcc5, Abcg3, Abi3, Abr, AC182748.2, Ace, Adap1, Adcy7, Adgre4, AIM1, Ankrd44, Ap1s2, Apbb1ip, Apobec1, Apobr, Arap1, Arhgap11a, Arhgap30, Arhgef10l, Arid3a, Atmin, Azin2, Bcl6, C130050O18Rik,
Camk2d, Camkk2, Cbl, Cblb, Ccdc125, Ccdc50, Cd180, Cd244a, Cd300a, Cd40, Ceacam1, Celf2, Cers6, Clec4a1, Cntrl, Csf1r, Csf2rb, Cx3cr1, Cyfip2, Cyp4f16, Cyria, Cyrib, Cyth4, Ddhd1, Dgkh,
Diaph2, Dnah12, Dock10, Dock2, Dock5, Dock8, Dr1, Dusp16, E2f2, Edem1, Ehbp1l1, Elf4, Elmo1, Eno3, Evi2b, Far1, Fcgr4, Fgd4, Fgr, Filip1l, Flna, Foxn2, Fpr1, Fpr2, Fut2,
Fut4, Fyb1, G6pdx, Gm17131, Gm42669, Gm42785, Gm45038, Gpr141, Gpr65, Grk3, Gsap, Gsr, Gvin2, Gvin3, Gxylt1, Havcr2, Hck, Herc4, Igsf6, Ikbke, Il10ra, Il21r, Il6ra, Ino80d, Inpp5d,
Irak4, Itch, Itga4, Itgal, Itgb3, Jarid2, Kdm7a, Krt80, Lair1, Lcp2, Ldlrad3, Lilra5, Lilra6, Lnpep, Lyn, Lyst, Lyz2, Map3k15, Map3k2, Map3k5, Mapk14, Marco, Mcemp1, Med14, Mefv,
Mki67, Mknk1, Ms4a4a, Mthfd2, Myd88, Myo1f, Myo1g, N4bp1, Nabp1, Naip2, Naip6, Napg, Nat8l, Ncf2, Ncf4, Nckap1l, Nfam1, Nfat5, Niban1, Nin, Nlrc4, Notch2, Nrip1, Nufip2, Nupr1,
Nxpe1-ps, Ogt, Otulinl, Pag1, Pdcd1lg2, Pfkfb3, Phtf2, Pik3ap1, Pik3cg, Pikfyve, Pilra, Pilrb1, Pilrb2, Pirb, Plagl2, Pot1b, Pou2f2, Pparg, Ppm1h, Pram1, Prkcb, Prkcd, Prpf40a, Pstpip2, Ptpn1,
Ptpn6, Ptprc, Ptpre, Ptprj, Ptpro, Raf1, Ranbp2, Rap1gap2, Rasa4, Rassf5, Rb1, Rc3h2, Relt, Retnlg, Rhoq, Rassf4, Rnf149, Rpl3l, Runx2, Samsn1, Scd2, Sec14l1, Sema4d, Sla, Sh3bp2,
Siglece, Sipa1l3, Slc12a2, Slc12a6, Slc15a4, Slc25a45, Slc2a6, Slc8a1, Slc8b1, Smcr8, Smg1, Sorl1, Spata13, Spn, St6galnac2, Stap1, Stk10, Rp2, Stk38, Stmn1, Svil, Synj1, Tbc1d8, Tbc1d9, Tcf7l2,
Tent5a, Tet2, Themis2, Tiam2, Ticam2, Tifab, Tlr1, Tlr13, Tlr7, Tmc3, Tmem131, Tmem164, Tmem268, Tmem72, Tnfrsf1b, Treml4, Treml6, Ttc9c, Usp45, Vav1, Zc3h7a, Zfp217, Zfp62, Zfp871, Zfp971

Down-regulated or lower (250):
Aass, Abat, Abhd14b, Acaa1b, Acaa2, Acad11, Acads, Acat1, Acat3, Acot12, Acox1, Acsm5, Acy3, Adh1, Adh4, Adhfe1, Adk, Agxt, Ahcy, Ahcyl, Akr1c14, Akr1c6, Akr7a5, Alad, Aldh1l1,
Aldh4a1, Aldh6a1, Aldh7a1, Aldh8a1, Aldob, Amacr, Amdhd1, Angptl3, Anks4b, Aox3, Apoc4, Apol9b, Asgr1, Asgr2, Aspdh, Ass1, Tat, Atf5, Atoh8, Baat, BC023105, Bcam, Bhmt2, Bmp2, C130074G19Rik,
C9, Ca3, Ca8, Camk2n1, Cat, Cbs, Ccl24, Cd59a, Cdo1, Chst7, Cideb, Cmbl, Cntfr, Col1a1, Cps1, Csad, Csprs, Scp2, Cth, Cxcl1, Cyb5a, Cyp2c23, Cyp2c50, Cyp2e1, Cyp4f14,
Ddah1, Dpyd, Dpys, Ehhadh, Emcn, Ephx2, Errfi1, Esrp2, Etnk2, Fabp1, Fah, Fam174b, Fbp1, Fech, Fmo1, Fmo5, Fpgs, Ftcd, Fxyd1, Galnt15, Gamt, Gcat, Gcdh, Gchfr, Gclm,
Ghr, Gldc, Glo1, Gls2, Glyat, Glyctk, Gm4952, Gnmt, Gpc1, Gpd1, Gpt2, Grb7, Grhpr, Gsta3, Gstk1, Gstm2, Gstm6, Gstp1, Gstz1, Haao, Habp4, Hacl1, Hadh, Hagh, Hal,
Hao1, Hgd, Hmgcs2, Hnf4a, Hoga1, Hpd, Hpn, Hsd3b3, Hsd3b5, Hspb1, Hykk, Ido2, Igsf23, Iigp1, Iigp1c, Inhbb, Inmt, Itih2, Ivd, Kalrn, Keg1, Klf15, Kyat1, Kyat3, Lactb2,
Lap3, Ldhd, Lhx6, Lims2, Lyz1, Maged2, Maob, Mapk12, Mat1a, Mbl1, Mt2, Mtarc1, Mup10, Mup14, Mup16, Mup20, Mup3, Mxra8, Myo1b, Naprt, Nat8f2, Ndrg2, Nherf2, Nipsnap1, Nit2,
Nnt, Nr1h4, Nrn1, Ntn4, Nudt7, Oaf, Otc, Pah, Papss2, Pbld2, Pcbd1, Pccb, Pcx, Pecr, Pemt, Phyh, Pipox, Pklr, Rbp4, Ppp1r3b, Ppp1r3c, Pter, Ptms, Qdpr, Qprt,
Ramp2, Rapgef3, Rarres2, Rbpms2, Rcn3, Reep6, Rhbdf1, Rhod, Rida, Rtkn, S100a1, Sardh, Sds, Schip1, Sec14l2, Sec14l4, Selenbp1, Selenbp2, Sephs2, Serpina1a, Serpina1b, Serpina1c, Serpina1e, Shmt1, Slc17a2,
Slc24a5, Slc25a23, Slc25a39, Slc25a47, Sord, Stard10, Sult2a8, Tdo2, Timp1, Tmcc2, Tmem205, Tpbgl, Tspan12, Tst, Ttc36, Ttpa, Tymp, Ugt2a3, Uox, Upb1, Upp2, Urah, Uroc1, Wnt2, Xylb
